vancomycin
Homo sapiens, DSigDB

Evidence: expression signature from Connectivity Map microarrays

Down in HL60 cells (1):
SLC16A3

Up in MCF7 cells (1):
- ZNF652 (zinc finger protein 652)

Down in PC3 cells (6):
EEF1D OPHN1 RPL27A RPL38 RPS10 RPS11

Up in PC3 cells (3):
- GUSBP3 (GUSB pseudogene 3)
- GUSBP9 (GUSB pseudogene 9)
- LOC100653061
